Set: LIN28B HEK293T knockdown GSE44568
Species: Homo sapiens
Database: Enrichr library RNA-Seq Disease Gene and Drug Signatures from GEO
Study: GSE44568
Set type: genes differentially expressed between conditions of a GEO RNA-seq study
Resource: http://www.ncbi.nlm.nih.gov/geo/

Up-regulated or higher (498):
GSTP1P1, F8A3, RP11-166B2, SPDYC, OSGIN1, RP11-425L10, SCCPDH, CWC15, HTR1A, CCNB3, SMIM22, TRAF5, NHP2, AC017035, SND1, SMOC1, SNHG32, ERC1, RP1-241P17, MTND4P12, AC016727, PRDX4, AL589743, CCNA2, E2F6P1,
HEY1, TAS2R63P, PTPN3, SLC25A47P1, MTND3P13, NGRN, SLC25A40, BBS12, ADAM11, RP11-479G22, CEACAM7, GAREM2, PHPT1, RP11-63K6, COL17A1, RGS12, RPL21P5, CTD-2073O6, OR11G2, RPS6KB2, OSBPL9P3, TRIM74, STK11IP, COQ8A, ENC1,
CIRSR, GSTM3P2, PTGDR2, DDX18P5, PGRMC2, CCDC125, RPS6, MAP3K3, RPL17, LCMT2, MAPK12, NSD1, FBXL21P, ADAM23, RP11-1217F2, AC016700, ART4, MT-CO2, KCNN4, RPL22P19, U2AF1, ZBTB22, H3P4, NAGS, CHSY1,
THAP4, SCGB1D5P, MT-ND1, MRS2, RALGPS2, SETP9, TUT4, PIF1, HRC, DNAJC19P9, BMS1P2, SCAPER, RAB42, PRDX2P2, NANOG, AP000354, POLL, SLC25A38, PCYOX1, AC006077, MIB2, PTGES3P4, RPL7AP7, RP11-552E4, AC099535,
TBC1D13, GOLGA2P8, ZNF883, MTND2P5, RP11-793H13, CT45A6, LRCH1, CALM2P1, RP11-368N21, RP11-421E17, NOP56, ZNF75A, RPL13A, MRPS35P2, FATE1, INO80B-WBP1, RP11-169K17, RP11-480D4, RPL21P71, RPS4XP21, CST9LP2, MGAT2P2, RP11-312J18, HNRNPA1, PI4KAP2,
CTD-2026G22, UFD1, AC017083, GRM4, AL355480, USP37, CCND3P2, MT-ND5, RP5-1061H20, RP11-423H2, LPIN2, THEM6, PEAK3, AC103563, FOXD4L3, STK40, ADAM2, FAM120AOS, SPDYE16, BMPER, INS-IGF2, TAF1D, DNAJC7, RP11-795A2, NFS1,
TRIP6, FBLIM1, KRT17, ZNRF2, RPL7L1P11, ZNHIT1, RP13-39P12, AP000797, RP11-1212A22, EBF4, LCA5, ARSB, RBMX, RP13-644M16, RP11-366M4, WBP1LP5, KRT17P8, ARPC4, CEACAM19, RETREG2, RP11-640M9, ERBB2, MTND2P22, RGCC, NRIP3,
UBALD1, ZNF37BP, OR11H6, RP11-555H23, OSTM1, SMIM8, GAPDHP74, GALNT17, MTND2P28, NIBAN1, PCSK1N, TRAJ11, CHRNG, CUL1, HGFAC, OR11M1P, CALB2, RP5-1142J19, OR52K1, SCG3, RGS17, TMC5, MRPS5, IGHVIII-76-1, FAM131A,
PRDM6, CIDECP1, C18orf54, RP11-641C17, CEBPE, SFR1, PSTK, RPL23AP12, RANGAP1, SCAMP2, RP11-7F18, MTND3P23, SMIM14, MRPS21P3, RP1-206D15, OR10V2P, QTMAN, UAP1L1, COL5A2, RP11-554D14, PTCRA, ZNF404, RP11-367E12, KCNK2, HTT,
STK25, CHRNA7, SLC35E1, RPL7L1P8, HINT3, KCTD1, SF3B5, INSM1, TRMT112P7, CCNL1, AP000593, HNRNPA1P37, CCNG2P1, HTR5BP, MGST1, AC098614, ZBTB37, SLC25A31, RANBP10, RP11-686G8, C19orf53, TRAJ2, AP000438, LAX1, NFYB,
NSUN3, KRT18P22, ZNF416, OR10R1P, NDUFC2, SCAND3, LRIT1, RP11-241N4, OSTCP1, RP11-642E20, SMIM10L2A, TRIML2, EXOSC7, STK33, HNRNPA1P15, OSBPL6, MT-CYB, NRROS, GOLGA2P10, RP11-684B20, TRADD, IGKV1D-32, ADAMTS17, DNHD1, RP11-164C12,
HIC2, AD000091, ZBTB12BP, RALB, RP11-797J4, PHYKPL, RP11-316E14, PICALM, ZNF962P, RP11-241F15, BNIP3P1, SPECC1, ZBED10P, PCNPP1, RP13-198D9, GSTA9P, RP11-244E17, FOCAD, RPS2, OR52S1P, ZNF385D, TBC1D21, EAF2, RP11-11L12, NSMCE1,
MAP7, EIF4A1, AL356585, RGP1, LRP1B, HOOK3, RP13-512J5, FAM3A, KCNS2, BMS1P10, CBY2, SAMTOR, TAX1BP3, CTD-2021A8, PRELID1P3, RP11-245G13, ZBTB44, USP25, CALML6, RP11-1236K1, CEACAMP5, CCL4, ADAM3B, GAPDHP66, HNRNPA1P22,
RP11-1223D19, LSR, NDUFAF8, LCE3D, POLD2, AC005740, WBP1L, THOC1, U66059, CUL7, RP13-582O9, TMEM45A, RP11-311D14, MAP4, KRT18P15, RPS4XP8, THAP12P4, RP11-638O6, COL6A6, THBS1, BAX, FBN3, PTCH1, CTD-2037K23, UBAP2,
TMEM39A, AC016831, CCAR1, HTR2C, NANOS2, HOXA9, KCNMB1, RP13-34L8, ECE1, RP5-1106H14, HNRNPA1P3, MTRNR2L6, INTS3, RP11-556O9, GOLGA6C, TVP23C-CDRT4, DDO, WDFY4, RANP7, WDR70, RPL7AP58, TEKTIP1, OR52E8, H3C13, SIRAL2,
AC104451, RP11-428P16, CALD1, ZMYM2, SPDYE2B, FOSB, PTGES, CLEC17A, AC104304, RP11-480N24, OSBPL3, ARRB1, DDX1, SCIMP, TRIM24, EML1, RP11-79E3, HHIPL1, CADM1, PCNX3, AC006022, DDX11L2, AL365273, SF3A2, ENKD1,
INPP5B, IGKJ3, CHRM5, MT-ND4, NANOGP3, TPBG, ZNF90P2, FOXB2, IGKV1-27, MAP3K10, DNASE1L1, RP11-168J18, PPP5D1P, TRAPPC4, GAS2L1P1, UBA52P6, MRPS31P4, RGR, CTD-2057J6, RP11-313I2, RPS6P22, PRELID3BP11, AKT3, B3GNT8, RP11-481K9,
ZNF445, CSRP3, LRFN4, RP11-167N24, DZIP1, ECHDC2, GTF2F2, CTXN3, EMP3, RP11-68D16, HIGD1AP10, HYCC1, NID2, RP11-680L20, RP1-225L15, CSTP1, FAM13B, USP18, AC005794, IGKV1-8, MRPS25, AC129778, CHST2, DNAJC28, CST4,
MT-CO1, AL162151, ZNF428, LRRC8D, CDC50CP, GNRH2, TMEM107, RP1-212G6, GATA1, RABGGTB, COL4A1, RP11-365P13, USP44, H3-7, AP000648, RPL7AP30, FBXL14, TMEM59, RP11-314A15, TATDN1, TRMT11, CDY7P, USP32, ZYG11B, LCE1F,
RP1-22N22, LOXL2, NEB, COL23A1, RP5-1087E8, MTRNR2L12, MGAT5B, RP5-1120P11, RP11-428G5, DDHD2, PDCD10, RP11-368J22, SLC25A53, FOXG1, RP11-552J9, OR52N2, F8A1, TMEM52B, POLR1E, MTND2P30, POLE3, ARSH, RPL23A

Down-regulated or lower (498):
AC005740 AC005794 AC006022 AC016700 AC016727 AC016831 AC017035 AC017083 AC098614 AC099535 AC103563 AC104304 AC104451 ACACA AD000091 ADAM11 ADAM2 ADAM23 ADAM3B AGAP3 AIG1 AL162151 AL354828 AL355480 AL356585
AL365273 AP000354 AP000438 AP000593 AP000648 ARPC4 ARRB1 ARSB ARSG ARSH ART4 ASB1 B3GNT8 BAIAP2 BCLAF1 BICC1 BLOC1S6 BMPER BMS1P10 BMS1P2 BNIP3P1 C18orf54 C19orf25 C19orf48P C19orf53
C8orf44 CADM1 CALB2 CALD1 CALM2P1 CBY2 CCL4 CCNA2 CCNB3 CCNC CCND3P2 CCNG2P1 CCPG1 CDC27 CDC50CP CDY7P CEACAM19 CEACAM7 CEACAMP5 CEBPE CEP350 CGRRF1 CHI3L1 CHRM5 CHRNA7
CHRNG CHST12 CHST2 CILK1 COL17A1 COL23A1 COL4A1 COL5A2 COQ6 COQ8A CSRP3 CST4 CST9LP2 CSTP1 CT45A6 CTD-2021A8 CTD-2026G22 CTD-2037K23 CTD-2057J6 CTD-2073O6 CTXN3 CUL1 CUL7 CWC15 DDHD2
DDO DDX1 DDX11L2 DDX17 DEK DESI1 DNAJC19P9 DNAJC28 DNAJC7 DNASE1L1 DNHD1 DOC2A DPP7 DTD1 DYM E2F6P1 EAF2 EBF4 ECE1 ECHDC2 EEF1A1 EGLN2 EIF3H EIF4A2 EML1
EMP3 ENC1 ENKD1 EPOR EXOSC8 FAM120AOS FAM131A FATE1 FBLIM1 FBN3 FBXL14 FBXL21P FCGR2A FOCAD FOSB FOXB2 FOXD4L3 FOXG1 G3BP1 GALNT17 GALNT9 GAPDHP66 GAPDHP74 GAREM2 GAS2L1P1
GATA1 GEN1 GNL3 GNPTAB GNRH2 GOLGA2P10 GOLGA2P8 GOLGA6C GPNMB GSTA9P GSTM3P2 GSTP1P1 H2AC11 HBA2 HDLBP HEY1 HGFAC HHIPL1 HIC2 HIGD1AP10 HNRNPA1 HNRNPA1P15 HNRNPA1P22 HNRNPA1P3 HNRNPA1P37
HTR1A HTR2C HTR5BP HTT HYCC1 ID3 IGDCC3 IGHVIII-76-1 IGKJ3 IGKV1-27 IGKV1-8 INO80B-WBP1 INPP5B INS-IGF2 INSM1 INTS3 IPO8 KCNK2 KCNMB1 KCNN4 KCNS2 KCTD1 KLHDC10 KRT17 KRT17P8
KRT18P15 KRT18P22 LAX1 LCA5 LCE1F LCE3D LIMA1 LPIN2 LRCH1 LRFN4 LRIT1 LRP1B LSM5 MAP1B MAP2K4 MAP3K10 MAP3K3 MAP4 MAP7 MAPK12 ME2 MGAT2P2 MGAT5B MGST1 MIB2
MORN3 MPLKIP MRPS21P3 MRPS25 MRPS31P4 MRPS35P2 MT-CO3 MT-ND2 MT-ND4L MTCO1P42 MTCO3P12 MTND1P10 MTND2P22 MTND2P30 MTND2P5 MTND3P13 MTND3P23 MTRNR2L8 MYBBP1A MYH10 NAA60 NADK NAGS NANOG NANOGP3
NANOS2 NDUFAF8 NFRKB NFS1 NFYB NGRN NHP2 NKTR NPM1P14 NRIP3 NRROS NSD1 NSMCE1 NSMCE3 OR10R1P OR10V2P OR11G2 OR11H6 OR11M1P OR52E8 OR52K1 OR52N2 OR52S1P OSBPL3 OSBPL9P3
OSGIN1 OSTCP1 P2RX5-TAX1BP3 PCDHB13 PCNPP1 PCNX3 PCSK1N PCYOX1 PEAK3 PHACTR1 PHPT1 PHYKPL PI4KAP2 PICALM PIF1 PLCXD1 POLD2 POLE3 POLL POLR1E PRAM1 PRDM6 PRDX2P2 PRDX4 PRELID1P3
PRRC2C PRRG4 PSMG3 PTCH1 PTCRA PTGDR2 PTGES QTMAN RACK1 RAD21 RALB RALGPS2 RANBP10 RANGAP1 RANP7 RETREG2 REX1BD RGCC RGP1 RGR RGS17 RIBC1 RP1-206D15 RP1-212G6 RP1-225L15
RP1-22N22 RP11-1023L17 RP11-11L12 RP11-1212A22 RP11-1217F2 RP11-1223D19 RP11-164C12 RP11-166B2 RP11-167N24 RP11-168J18 RP11-169K17 RP11-241F15 RP11-241N4 RP11-244E17 RP11-245G13 RP11-311D14 RP11-312J18 RP11-313I2 RP11-314A15 RP11-365P13 RP11-366M4 RP11-367E12 RP11-368J22 RP11-421E17 RP11-423H2
RP11-425L10 RP11-428G5 RP11-428P16 RP11-479G22 RP11-480D4 RP11-480N24 RP11-481K9 RP11-552E4 RP11-552J9 RP11-554D14 RP11-555H23 RP11-638O6 RP11-63K6 RP11-640M9 RP11-641C17 RP11-680L20 RP11-684B20 RP11-686G8 RP11-68D16 RP11-793H13 RP11-795A2 RP11-797J4 RP11-79E3 RP13-34L8 RP13-39P12
RP13-512J5 RP13-582O9 RP13-644M16 RP5-1061H20 RP5-1087E8 RP5-1106H14 RP5-1120P11 RP5-1142J19 RPL13 RPL21 RPL21P5 RPL21P71 RPL22P19 RPL23 RPL23AP12 RPL3 RPL32 RPL4 RPL7AP30 RPL7AP58 RPL7AP7 RPL7L1P11 RPS3 RPS4XP21 RPS4XP8
RPS6 RPS6KB2 RPS6P22 RPS8 RSKR SAMTOR SCAMP2 SCAPER SCCPDH SCG3 SCGB1D5P SETD1A SETP9 SF3A2 SF3B5 SFR1 SLC25A31 SLC25A34 SLC25A38 SLC25A40 SLC25A47P1 SLC3A1 SMIM10L2A SMIM14 SMIM22
SMIM8 SMOC1 SOBP SPDYC SPDYE16 SPDYE2B SPECC1 SRSF3 STK11IP STK25 STK33 STK40 TAS2R63P TATDN1 TAX1BP3 TBC1D13 TEX35 THAP12P4 THAP4 THBS1 THEM6 TMEM217 TMEM39A TMEM45A TMEM52B
TMEM59 TNKS2 TPK1 TRADD TRAF5 TRAJ11 TRAJ2 TRIM74 TRIML2 TRIP6 TRMT11 TSEN54 U2AF1 U66059 UAP1L1 UBA52P6 USP18 USP25 USP3 USP32 USP37 USP44 VPS13A VPS35L WBP1L
WBP1LP5 WDFY4 WIZ ZBED10P ZBTB12BP ZBTB22 ZBTB37 ZNF222 ZNF283 ZNF37BP ZNF385D ZNF404 ZNF416 ZNF507 ZNF568 ZNF587 ZNF707 ZNF814 ZNF883 ZNF90P2 ZNF962P ZNHIT1 ZNRF2
